CPC007 HCC515 6H-t5323840-10.0
Homo sapiens, Enrichr library LINCS L1000 Chem Pert

Set type: genes differentially expressed after treatment with a drug or compound
Resource: https://clue.io/

Up-regulated or higher (55):
- ANGEL2 (angel homolog 2)
- KCNJ12 (potassium inwardly rectifying channel subfamily J member 12)
- HSPH1 (heat shock protein family H (Hsp110) member 1)
- FAIM (Fas apoptotic inhibitory molecule)
- CAPRIN1 (cell cycle associated protein 1)
- DGCR11 (DiGeorge syndrome critical region gene 11)
- ENSA (endosulfine alpha)
- CRISP1 (cysteine rich secretory protein 1)
- KHSRP (KH-type splicing regulatory protein)
- FOXC2 (forkhead box C2)
- CD44 (CD44 molecule (IN blood group))
- FPGS (folylpolyglutamate synthase)
- UTP14A (UTP14A small subunit processome component)
- MELK (maternal embryonic leucine zipper kinase)
- COPZ2 (coat protein complex I subunit zeta 2)
- AAK1 (AP2 associated kinase 1)
- IGHM (immunoglobulin heavy constant mu)
- PHGDH (phosphoglycerate dehydrogenase)
- MIA2 (MIA SH3 domain ER export factor 2)
- C6orf62 (chromosome 6 open reading frame 62)
- KLHL21 (kelch like family member 21)
- SH3BP5 (SH3 domain binding protein 5)
- ALDOB (aldolase, fructose-bisphosphate B)
- HSP90B1 (heat shock protein 90 beta family member 1)
- PTK2B (protein tyrosine kinase 2 beta)
- CRTAP (cartilage associated protein)
- SASH3 (SAM and SH3 domain containing 3)
- CNNM3 (cyclin and CBS domain divalent metal cation transport mediator 3)
- CACNG5 (calcium voltage-gated channel auxiliary subunit gamma 5)
- H2AC11 (H2A clustered histone 11)
- HNF4G (hepatocyte nuclear factor 4 gamma)
- CEP68 (centrosomal protein 68)
- DEFB1 (defensin beta 1)
- TLCD3A (TLC domain containing 3A)
- GLP2R (glucagon like peptide 2 receptor)
- ZNF586 (zinc finger protein 586)
- HOMER2 (homer scaffold protein 2)
- ARHGEF3 (Rho guanine nucleotide exchange factor 3)
- ATP11A (ATPase phospholipid transporting 11A)
- FAM50A (family with sequence similarity 50 member A)
- CLU (clusterin)
- PYCR1 (pyrroline-5-carboxylate reductase 1)
- CDK19 (cyclin dependent kinase 19)
- DICER1 (dicer 1, ribonuclease III)
- AASS (aminoadipate-semialdehyde synthase)
- AMDHD2 (amidohydrolase domain containing 2)
- EN1 (engrailed homeobox 1)
- NOLC1 (nucleolar and coiled-body phosphoprotein 1)
- ARHGAP35 (Rho GTPase activating protein 35)
- XK (X-linked Kx blood group antigen, Kell and VPS13A binding protein)
- PGM1 (phosphoglucomutase 1)
- ERGIC3 (ERGIC and golgi 3)
- CACNG4 (calcium voltage-gated channel auxiliary subunit gamma 4)
- DDX18 (DEAD-box helicase 18)
- TBC1D1 (TBC1 domain family member 1)

Down-regulated or lower (45):
ADI1, ALDH6A1, ANAPC5, APOA1, ARHGAP33, ARHGAP35, ARHGEF7, ARRB2, ASMT, ATF7IP, ATP6V0E1, ATXN7L1, AURKA, B4GALT7, BMP8A, BTF3P11, C2CD2L, C2orf72, CAPN1, CASKIN2, CASP2, CDC14B, CEP135, CLN3, CMAS,
DLEC1, ENPP1, ETV1, FAM120A, GATA3, HBB, IGFBP2, INPP1, KIF5C, LAMB4, NOP14-AS1, PDE4DIP, PIGF, SEC22B, SLC26A1, TMCO1, TMEM97, TMT1A, UTP25, WASHC3
